Gene list: CPC006 SNGM 6H-BRD-K92317137-10.0
Species: Homo sapiens
Database: Enrichr library LINCS L1000 Chem Pert
Set type: genes differentially expressed after treatment with a drug or compound
Resource: https://clue.io/

Up-regulated or higher (134):
ABCA1, ADCY2, ADRA1A, AK2, AKR1B1, ANAPC13, ANP32A, AP1M2, APEH, APPBP2, AQP1, ARHGAP28, ARHGAP33, ARHGAP35, ARHGEF3, ARID1A, ARPC2, ASB4, ASIC2, ASRGL1, ATG4B, ATP11A, ATXN10, BBX, BCLAF1,
BSPRY, C11ORF48, C11orf71, CA14, CALM3, CAPZA2, CASP1, CASP6, CCDC59, CCL25, CCR9, CD44, CDHR1, CDK10, CDV3, CEP57, CLEC16A, CLN5, CMAS, DCTD, DICER1, DNAH9, DNAI2, DOCK9, DSG2,
DYNLT1, ECEL1, ECHDC1, EDEM3, EIF2B3, EN1, ERG, ERLIN1, EXT1, EZH2, FBXL12, FNBP1, FOXG1, GLP2R, GOLGA2, GTF2E2, GYG2, HCRT, HEG1, HEMK1, HERC6, HIGD2A, HLF, HNF4G, HNRNPAB,
HOXB8, HSP90B1, HSPH1, IL16, IL1RN, ITGB3, JAK3, KIF5C, KPNB1, KXD1, LAP3, LOXL3, MBNL1, MELK, MPC2, MPIG6B, MTHFD2, NABP1, NCR3, NOTCH1, NPBWR2, NR2F6, NR3C1, NREP, NUSAP1,
OTOF, PHGDH, PLCB3, PRCP, PRKAG2, PTK2B, PTMA, PTPRF, RAD51C, RARB, RBMS1, REG1CP, RER1, RFC2, RHOV, SH3BP5, SIRT3, SLC26A1, SLC27A3, SMC1A, STIMATE, TBC1D9, TFPI, TOMM70, TRAPPC11,
UBE2C, UBE3B, UTP14A, VPS26C, VWA7, YJU2, ZNF365, ZNF586, ZNF839

Down-regulated or lower (136):
- CASP3 (caspase 3)
- DIDO1 (death inducer-obliterator 1)
- CNTNAP1 (contactin associated protein 1)
- CD28 (CD28 molecule)
- WSB1 (WD repeat and SOCS box containing 1)
- HHEX (hematopoietically expressed homeobox)
- HLA-DRA (major histocompatibility complex, class II, DR alpha)
- HDAC6 (histone deacetylase 6)
- EGFR (epidermal growth factor receptor)
- ZNF646 (zinc finger protein 646)
- CLN3 (CLN3 lysosomal/endosomal transmembrane protein, battenin)
- NUS1P3 (NUS1 pseudogene 3)
- CCDC33 (coiled-coil domain containing 33)
- HAVCR1 (hepatitis A virus cellular receptor 1)
- JMJD6 (jumonji domain containing 6, arginine demethylase and lysine hydroxylase)
- IER3 (immediate early response 3)
- CALCRL (calcitonin receptor like receptor)
- DNAH3 (dynein axonemal heavy chain 3)
- ATP6V0A2 (ATPase H+ transporting V0 subunit a2)
- HLA-DMA (major histocompatibility complex, class II, DM alpha)
- DOK4 (docking protein 4)
- CAND2 (cullin associated and neddylation dissociated 2 (putative))
- DDB2 (damage specific DNA binding protein 2)
- LEPR (leptin receptor)
- NRTN (neurturin)
- CLEC11A (C-type lectin domain containing 11A)
- USP14 (ubiquitin specific peptidase 14)
- STAT5B (signal transducer and activator of transcription 5B)
- TP53BP1 (tumor protein p53 binding protein 1)
- HAND2 (heart and neural crest derivatives expressed 2)
- CD7 (CD7 molecule)
- DRD1 (dopamine receptor D1)
- FZR1 (fizzy and cell division cycle 20 related 1)
- ACAA2 (acetyl-CoA acyltransferase 2)
- BAHCC1 (BAH domain and coiled-coil containing 1)
- FOXI1 (forkhead box I1)
- DTX2 (deltex E3 ubiquitin ligase 2)
- DAG1 (dystroglycan 1)
- IL1R1 (interleukin 1 receptor type 1)
- DSCR4 (Down syndrome critical region 4)
- FBLN1 (fibulin 1)
- RECK (reversion inducing cysteine rich protein with kazal motifs)
- BCL6 (BCL6 transcription repressor)
- CAPN9 (calpain 9)
- EPHX2 (epoxide hydrolase 2)
- ELK4 (ETS transcription factor ELK4)
- CA4 (carbonic anhydrase 4)
- RASGRF1 (Ras protein specific guanine nucleotide releasing factor 1)
- GIT2 (GIT ArfGAP 2)
- GET1 (guided entry of tail-anchored proteins factor 1)
- ERG28 (ergosterol biosynthesis 28 homolog)
- CSGALNACT2 (chondroitin sulfate N-acetylgalactosaminyltransferase 2)
- MSX1 (msh homeobox 1)
- NR1H2 (nuclear receptor subfamily 1 group H member 2)
- DDO (D-aspartate oxidase)
- APRT (adenine phosphoribosyltransferase)
- CENPN (centromere protein N)
- TALDO1 (transaldolase 1)
- AP3S2 (adaptor related protein complex 3 subunit sigma 2)
- MBOAT7 (membrane bound acylglycerophosphatidylinositol O-acyltransferase MBOAT7)
- DCPS (decapping enzyme, scavenger)
- COPB2 (coat protein complex I subunit beta 2)
- COL8A1 (collagen type VIII alpha 1 chain)
- DAXX (death domain associated protein)
- DBR1 (debranching RNA lariats 1)
- CTSE (cathepsin E)
- ARID5B (AT-rich interaction domain 5B)
- GOLPH3 (golgi phosphoprotein 3)
- LHCGR (luteinizing hormone/choriogonadotropin receptor)
- ASS1 (argininosuccinate synthase 1)
- DHRS2 (dehydrogenase/reductase 2)
- CEP135 (centrosomal protein 135)
- ATP2A3 (ATPase sarcoplasmic/endoplasmic reticulum Ca2+ transporting 3)
- CACNA1S (calcium voltage-gated channel subunit alpha1 S)
- MAMLD1 (mastermind like domain containing 1)
- ABCE1 (ATP binding cassette subfamily E member 1)
- NALF2 (NALCN channel auxiliary factor 2)
- ZSWIM1 (zinc finger SWIM-type containing 1)
- TANC2 (tetratricopeptide repeat, ankyrin repeat and coiled-coil containing 2)
- B4GALT3 (beta-1,4-galactosyltransferase 3)
- IDH3G (isocitrate dehydrogenase (NAD(+)) 3 non-catalytic subunit gamma)
- DSP (desmoplakin)
- NAV2 (neuron navigator 2)
- CDC14B (cell division cycle 14B)
- H2BC8 (H2B clustered histone 8)
- KDSR (3-ketodihydrosphingosine reductase)
- ATP9A (ATPase phospholipid transporting 9A)
- IL6ST (interleukin 6 cytokine family signal transducer)
- SLF2 (SMC5/6 complex localization factor 2)
- POP4 (POP4 ribonuclease P/MRP subunit)
- RNMT (RNA guanine-7 methyltransferase)
- CD3E (CD3 epsilon subunit of T-cell receptor complex)
- ID4 (inhibitor of DNA binding 4)
- TOX (thymocyte selection associated high mobility group box)
- DGCR6L (DiGeorge syndrome critical region gene 6 like)
- GBE1 (1,4-alpha-glucan branching enzyme 1)
- DTNA (dystrobrevin alpha)
- GUSBP11 (GUSB pseudogene 11)
- SPAG7 (sperm associated antigen 7)
- KCNJ16 (potassium inwardly rectifying channel subfamily J member 16)
- EYA2 (EYA transcriptional coactivator and phosphatase 2)
- GP9 (glycoprotein IX platelet)
- GUSB (glucuronidase beta)
- NOSIP (nitric oxide synthase interacting protein)
- BAIAP3 (BAI1 associated protein 3)
- B4GALT1 (beta-1,4-galactosyltransferase 1)
- AOAH (acyloxyacyl hydrolase)
- CLDN11 (claudin 11)
- COL4A3 (collagen type IV alpha 3 chain)
- TEF (TEF transcription factor, PAR bZIP family member)
- BEND5 (BEN domain containing 5)
- ARL2BP (ARF like GTPase 2 binding protein)
- PPP1CA (protein phosphatase 1 catalytic subunit alpha)
- CACNA1I (calcium voltage-gated channel subunit alpha1 I)
- GNL3L (G protein nucleolar 3 like)
- ARAP2 (ArfGAP with RhoGAP domain, ankyrin repeat and PH domain 2)
- ETF1 (eukaryotic translation termination factor 1)
- AOX1 (aldehyde oxidase 1)
- CHD3 (chromodomain helicase DNA binding protein 3)
- ARMH3 (armadillo like helical domain containing 3)
- CD80 (CD80 molecule)
- SUGCT (succinyl-CoA:glutarate-CoA transferase)
- IMPDH1 (inosine monophosphate dehydrogenase 1)
- GM2A (ganglioside GM2 activator)
- CHKA (choline kinase alpha)
- FOXK2 (forkhead box K2)
- APOBEC1 (apolipoprotein B mRNA editing enzyme catalytic subunit 1)
- APMAP (adipocyte plasma membrane associated protein)
- SNX13 (sorting nexin 13)
- TMEM230 (transmembrane protein 230)
- NR4A3 (nuclear receptor subfamily 4 group A member 3)
- ACO2 (aconitase 2)
- GNAT1 (G protein subunit alpha transducin 1)
- CHCHD7 (coiled-coil-helix-coiled-coil-helix domain containing 7)
- PSMC6 (proteasome 26S subunit, ATPase 6)
- JADE2 (jade family PHD finger 2)
